# MGS16 Rat extraocular age45d v birth PMID 15138310

Organism: Rattus norvegicus
Source: Enrichr library SysMyo Muscle Gene Sets
Set type: genes differentially expressed in disease samples or models against controls
Resource: http://sys-myo.rhcloud.com/

Up-regulated or higher (116):
Acadm Acadvl Acsl1 Ak4 Aldh1a1 Ampd3 Aqp1 Atcay Atp1a2 Atp1b1 Atp5f1d ATP5JVAMP5 Bckdhb Capn3 Ccng1 Cd74 Ces1d Cfd Chrne Cox5b Cox7b Cox8b Cpt2 Cs Cst3
Cyb5a Cyp27a1 Dlat Dnaja4 Ech1 Egln3 Elovl5 Eno3 Etfdh Fabp3 Fabp4 Fh Fmc1 Fxyd1 G0s2 Gadd45a Gda Got1 Got2 Grb14 Gsta1 Hadhb Higd1a Hsd11b1 Hspb6
Idh3g Ivd Ldhb LOC100365047 Mup4l4 Mup4l1 Lyz2 Mapk12 Mdh1 Mdh2 Me1 Mfn2 Mrpl38 Mybpc2 Myh13 Myh2 Myoc Nampt Ndufa5 Ndufa8 Ndufa9 Ndufb11 Ndufb2 Ndufb3 Ndufb5
Ndufb6 Ndufs1 Ndufs7 Ndufs8 Ndufv2 Pdhb Pdk2 Pdp1 Pfkm Pgk1 Pgm1 Pip Plaat3 Ppp1r1a Pvalb Pxmp2 Pygm Tango2 RNASE4NDRG2 RT1-Da RT1-Db1 S100a1 Scd Scgb2a1 Scn1b
Sdha Serping1 Slc16a3 Slc25a11 Slc2a4 Smpx Snrpn Sod2 Sod3 Spt1 Tfrc Timm17a Tuba4a Ube2b Vegfa Vegfb

Study: PMID:15138310
